BRD-K20000640_-666_A375_6.0_h_10.0_um
Homo sapiens, Harmonizome dataset LINCS L1000 CMAP Signatures of Differentially Expressed Genes for Small Molecules

Set type: small molecule perturbation
Association: gene-small molecule associations by differential expression of gene following small molecule perturbation
Measurement: gene expression by L1000 assay

Increased expression (66):
- 1060P11.3
- ACTN1 (actinin alpha 1)
- ADGRG6 (adhesion G protein-coupled receptor G6)
- ALDH1A3 (aldehyde dehydrogenase 1 family member A3)
- ANXA1 (annexin A1)
- ASRGL1 (asparaginase and isoaspartyl peptidase 1)
- CEMIP (cell migration inducing hyaluronidase 1)
- CFI (complement factor I)
- CLDN10 (claudin 10)
- CLIC4 (CLIC family member 4)
- CSRP1 (cysteine and glycine rich protein 1)
- CTSZ (cathepsin Z)
- DCN (decorin)
- DDX3Y (DEAD-box helicase 3 Y-linked)
- DSG2 (desmoglein 2)
- DST (dystonin)
- DSTN (destrin, actin depolymerizing factor)
- EEF1A2 (eukaryotic translation elongation factor 1 alpha 2)
- FKBP1B (FKBP prolyl isomerase 1B)
- FNBP1L (formin binding protein 1 like)
- GLRX (glutaredoxin)
- HAPLN1 (hyaluronan and proteoglycan link protein 1)
- IFI6 (interferon alpha inducible protein 6)
- IGFBP5 (insulin like growth factor binding protein 5)
- ISG15 (ISG15 ubiquitin like modifier)
- ITPRID2 (ITPR interacting domain containing 2)
- KHDRBS3 (KH RNA binding domain containing, signal transduction associated 3)
- KRT18 (keratin 18)
- KRT23 (keratin 23)
- LARS1 (leucyl-tRNA synthetase 1)
- LGALS1 (galectin 1)
- LOC100505650
- MACF1 (microtubule actin crosslinking factor 1)
- MAP7 (microtubule associated protein 7)
- MGP (matrix Gla protein)
- MYH10 (myosin heavy chain 10)
- MYH11 (myosin heavy chain 11)
- PAM (peptidylglycine alpha-amidating monooxygenase)
- PRKACB (protein kinase cAMP-activated catalytic subunit beta)
- PSIP1 (PC4 and SRSF1 interacting protein 1)
- PTGIS (prostaglandin I2 synthase)
- RBP1 (retinol binding protein 1)
- RGS2 (regulator of G protein signaling 2)
- RHOB (ras homolog family member B)
- RPS4Y1 (ribosomal protein S4 Y-linked 1)
- S100A4 (S100 calcium binding protein A4)
- SCG2 (secretogranin II)
- SCRG1 (stimulator of chondrogenesis 1)
- SERPINA1 (serpin family A member 1)
- SGK1 (serum/glucocorticoid regulated kinase 1)
- SLC1A1 (solute carrier family 1 member 1)
- SLC26A2 (solute carrier family 26 member 2)
- SLC35F2 (solute carrier family 35 member F2)
- SNX10 (sorting nexin 10)
- SOX4 (SRY-box transcription factor 4)
- SYNM (synemin)
- TMEFF1 (transmembrane protein with EGF like and two follistatin like domains 1)
- TMEM14A (transmembrane protein 14A)
- TMEM230 (transmembrane protein 230)
- TMEM47 (transmembrane protein 47)
- TPD52L1 (TPD52 like 1)
- TSC22D1 (TSC22 domain family member 1)
- VNN1 (vanin 1)
- WASF1 (WASP family member 1)
- WWTR1 (WW domain containing transcription regulator 1)
- XBP1 (X-box binding protein 1)

Decreased expression (20):
SDC2, IL7R, TIMM13, NOP2, CXCL13, CCND1, KLHL21, CBLB, FIS1, CNPY3, ENPP2, CCL5, CLU, CXCL9, SEPHS1, RAI14, IRX5, TIMM22, COPS7A, CD8A
